# cefixime-3247

Organism: Homo sapiens
Source: Harmonizome dataset CMAP Signatures of Differentially Expressed Genes for Small Molecules
Set type: small molecule perturbation
Association: gene-small molecule associations by differential expression of gene following small molecule perturbation
Measurement: gene expression by microarray

Increased expression (99):
INPP4A, WHRN, CCNJL, APBB2, DSPP, ALPK1, VIPR2, CHRNB2, MUC5B, GTF2A1, PODXL, SLC30A3, KAT6A, SDC2, TRD, PTGDR2, ZFP36L2, PLPPR2, FLT4, PRB1, IRS2, ARFGAP1, MAN2A2, SLC24A3, FAM204A,
ZNF428, FAABTP, CAMK2B, TRIM36, UPF3A, CUL9, ATG12, CA12, SLC24A1, MTA1, URB1, CTDNEP1, PROSER1, NBL1, FGFR4, STX1A, MAP4K2, CNPPD1, VAMP2, SMC4, PNPLA6, KLF6, PRODH, CDC25A, GLG1,
TBCD, SIN3B, PCSK7, PAIP2B, ITSN1, BAZ2A, SMIM14, REM1, PCNX2, DOP1A, CCNT2, SRC, RAB3IL1, CACNA1H, KDM6B, RASAL2, VPS9D1, PHEX, DMTN, MIA2, SLC12A4, HOXA4, CRYGC, NRF1, NDRG1,
H1-10, THRAP3, TOP3A, FYB1, FLI1, REL, ZMYND8, CD53, TP53I11, AAK1, AMH, PHLDB1, ZNF318, BMP8B, CIC, ADAM5, HLCS, H1-3, ARHGAP33, DTNA, DENND2B, DNAJA4, SF3A1, KIF21B

Decreased expression (98):
- ACSF2 (acyl-CoA synthetase family member 2)
- DOC2A (double C2 domain alpha)
- GADD45G (growth arrest and DNA damage inducible gamma)
- ZNF134 (zinc finger protein 134)
- ADGRG2 (adhesion G protein-coupled receptor G2)
- JUNB (JunB proto-oncogene, AP-1 transcription factor subunit)
- PDIA3 (protein disulfide isomerase family A member 3)
- TMEM209 (transmembrane protein 209)
- GFPT2 (glutamine--fructose-6-phosphate transaminase 2)
- RIBC2 (RIB43A domain with coiled-coils 2)
- VPS39 (VPS39 subunit of HOPS complex)
- HTR1E (5-hydroxytryptamine receptor 1E)
- HMOX1 (heme oxygenase 1)
- LZTS3 (leucine zipper tumor suppressor family member 3)
- METTL16 (methyltransferase 16, RNA N6-adenosine)
- EMSY (EMSY transcriptional repressor, BRCA2 interacting)
- DNMT3A (DNA methyltransferase 3 alpha)
- OVOL1 (ovo like transcriptional repressor 1)
- HSD17B14 (hydroxysteroid 17-beta dehydrogenase 14)
- SECTM1 (secreted and transmembrane 1)
- SLC52A1 (solute carrier family 52 member 1)
- STIM1 (stromal interaction molecule 1)
- PCDHB13 (protocadherin beta 13)
- RHPN1-AS1 (RHPN1 antisense RNA 1)
- GBP2 (guanylate binding protein 2)
- IPPK (inositol-pentakisphosphate 2-kinase)
- ZBTB44 (zinc finger and BTB domain containing 44)
- USB1 (U6 snRNA biogenesis phosphodiesterase 1)
- TCHH (trichohyalin)
- SPAG7 (sperm associated antigen 7)
- CAMKMT (calmodulin-lysine N-methyltransferase)
- ZMAT5 (zinc finger matrin-type 5)
- SCD5 (stearoyl-CoA desaturase 5)
- MAGI1 (membrane associated guanylate kinase, WW and PDZ domain containing 1)
- FLJ22184
- ADAP2 (ArfGAP with dual PH domains 2)
- NECTIN3 (nectin cell adhesion molecule 3)
- SPACA9 (sperm acrosome associated 9)
- TRIM25 (tripartite motif containing 25)
- CLCN6 (Cl-/H+ antiporter 6)
- LHPP (phospholysine phosphohistidine inorganic pyrophosphate phosphatase)
- VASH2 (vasohibin 2)
- WLS (Wnt ligand secretion mediator)
- CLSPN (claspin)
- RPL23AP32 (ribosomal protein L23a pseudogene 32)
- YEATS4 (YEATS domain containing 4)
- WDR91 (WD repeat domain 91)
- KLF7 (KLF transcription factor 7)
- SIX1 (SIX homeobox 1)
- TTC23 (tetratricopeptide repeat domain 23)
- SLC67A1-AS (SLC67A1 antisense RNA)
- RP2 (RP2 activator of ARL3 GTPase)
- MVD (mevalonate diphosphate decarboxylase)
- GIT1 (GIT ArfGAP 1)
- OLFML2A (olfactomedin like 2A)
- MAPK12 (mitogen-activated protein kinase 12)
- ZNF227 (zinc finger protein 227)
- SAYSD1 (SAYSVFN motif domain containing 1)
- VPS33A (VPS33A core subunit of CORVET and HOPS complexes)
- MBTPS2 (membrane bound transcription factor peptidase, site 2)
- IFNAR1 (interferon alpha and beta receptor subunit 1)
- ODAD2 (outer dynein arm docking complex subunit 2)
- TOM1 (target of myb1 membrane trafficking protein)
- MINDY3 (MINDY lysine 48 deubiquitinase 3)
- SMPD2 (sphingomyelin phosphodiesterase 2)
- CHML (CHM like Rab escort protein)
- SRPX (sushi repeat containing protein X-linked)
- QSER1 (glutamine and serine rich 1)
- ADAM15 (ADAM metallopeptidase domain 15)
- GRB7 (growth factor receptor bound protein 7)
- C1orf105 (chromosome 1 open reading frame 105)
- TARP (TCR gamma alternate reading frame protein)
- RALGPS2 (Ral GEF with PH domain and SH3 binding motif 2)
- CST6 (cystatin E/M)
- ACTG2 (actin gamma 2, smooth muscle)
- CNKSR1 (connector enhancer of kinase suppressor of Ras 1)
- PP14571
- ATP8B2 (ATPase phospholipid transporting 8B2)
- RASAL1 (RAS protein activator like 1)
- ZNF85 (zinc finger protein 85)
- PLA2G10 (phospholipase A2 group X)
- STAG3 (STAG3 cohesin complex component)
- TNFSF9 (TNF superfamily member 9)
- LSM14B (LSM family member 14B)
- ATAD5 (ATPase family AAA domain containing 5)
- HIRA (histone cell cycle regulator)
- CHST8 (carbohydrate sulfotransferase 8)
- CWF19L1 (CWF19 like cell cycle control factor 1)
- FAAH (fatty acid amide hydrolase)
- EXD3 (exonuclease 3'-5' domain containing 3)
- TUBA3C (tubulin alpha 3c)
- OSMR (oncostatin M receptor)
- C19orf73 (chromosome 19 open reading frame 73)
- GNA14 (G protein subunit alpha 14)
- STEEP1 (STING1 ER exit protein 1)
- KLF3 (KLF transcription factor 3)
- B3GALT4 (beta-1,3-galactosyltransferase 4)
- BFSP1 (beaded filament structural protein 1)
